# H2A.Z Hippocampus (CA1 subregion) viral Knockdown GSE58797

Organism: Mus musculus
Source: Enrichr library RNA-Seq Disease Gene and Drug Signatures from GEO
Set type: genes differentially expressed between conditions of a GEO RNA-seq study
Resource: http://www.ncbi.nlm.nih.gov/geo/

Up-regulated or higher (498):
Shisal1, 9330132A10Rik, A830018L16Rik, Actb, Adam10, Adcy1, Adcyap1r1, Add1, Add2, Add3, Adgrb2, Agap2, Ahcyl2, Ahi1, Ak5, Alcam, Aldoa, Ankrd46, Ano3, Anp32a, Anxa6, Apod, Apoe, Aqp4, Arf3,
Arrb1, Arsb, Asph, Atp1a1, Atp1a2, Atp1b1, Atp2b4, Atp6v0e2, Atp6v1a, Atp8a1, Atxn7l3b, Auts2, B2m, Basp1, Bcl11b, Bex2, Bhlhe22, Bst2, Btaf1, Btbd3, Btbd9, Btf3, C1qa, C1qb, C1qc,
C1ql2, C1ql3, C2cd2l, C4b, Cacna1e, Cacna2d1, Cadm1, Calb1, Calm1, Camk2a, Camk2b, Camk2n1, Camkk1, Camkv, Camta1, Cap1, Cbx6, Ccdc85a, Cd274, Cd47, Cd74, Cd81, Cdc42se2, Cdh2, Cdk14,
Cdk5r1, Celf2, Celf4, Cfl1, Chd3, Chd4, Chl1, Chmp4b, Chst1, Clasp2, Clu, Cnp, Cpeb4, Cplx2, Cpne6, Crtc1, Csf1r, Cspg5, Cst3, Ctnnb1, Ctsb, Ctsc, Ctsd, Ctss, Cxcl10,
Cygb, Cyld, D430019H16Rik, D430041D05Rik, Dbn1, Ddn, Ddx3x, Dgat2, Dlg3, Doc2b, Dock10, Dsp, Eef1a1, Eef1g, Eef2, Ehd1, Ehd3, Eif4a1, Eif4b, Eif4h, Eif5a, Elavl3, Elk1, Elmo2, Elp6,
Enc1, Epha4, Erc2, Etnk1, Fam131a, Fam163b, Fbxw11, Fgf13, Frmd4a, G3bp2, Gabra2, Gbp2, Gbp3, Gbp4, Gbp5, Gbp6, Gbp7, Gda, Gfap, Gja1, Gm10275, Gm10288, Uba52rt, Gm15500, GM15662,
Mtrnr2l7, Gm28661, Gnai2, Gnal, Gnb1, Gng2, Golm1, Gpc4, Gpd1, Gpd2, Gpm6a, Gpm6b, Gprasp1, Gprc5b, Gprin1, Grm2, Grn, H2-Aa, H2-Ab1, H2-D1, H2-Eb1, H2-K1, H2-Q4, H2-T22, H2-T23,
H3f3a, H3f3b, Hap1, Hexb, Hipk3, Hmgb1, Hmgcs1, Hmgn2, Hnrnpa1, Hnrnpd, Hnrnpk, Hpcal4, Hrk, Hspa12a, Hspa2, Icam5, Ide, Idi1, Ifih1, Ifit1, Ifit2, Ifit3, Ifit3b, Ifitm3, Igfbp5,
Igsf8, Igtp, Iigp1, Ildr2, Irf1, Irf7, Irgm1, Irgm2, Isg15, Islr2, Jph1, Jph4, Jun, Kbtbd11, Kcnc4, Kcnd3, Kctd4, Khdrbs1, Kif26b, Kifc2, Klf13, Klhl2, Lamp2, Lap3, Laptm4a,
Laptm5, Lars2, Lgals3bp, Lgi1, Lgmn, Lhfpl2, Limch1, Limd2, Lin7c, Lrpap1, Lrrc17, Lrrtm4, Ly6e, Ly6a, Lyst, Lzts3, Map2k1, Mapk1, Mapk3, Marcks, Marcksl1, Matr3, Mctp1, Mef2c, Mib1,
Mlc1, Mmd2, Morf4l1, Mpeg1, Mrfap1, Mrtfb, Msn, mt-Co1, mt-Co2, mt-Co3, mt-Cytb, mt-Nd3, Mt3, Mycbp2, Myo5b, Nampt, Napa, Ncald, Ncam1, Ncdn, Ncs1, Ndn, Ndrg2, Nedd4, Nedd4l,
Negr1, Neurl1a, Neurod2, Nfia, Nfib, Nfix, Nhsl2, Nnat, Nono, Npc2, Npm1, Npnt, Nptx1, Nptxr, Nrn1, Nsf, Nsg2, Nsmf, Nucks1, Nucleolin, Oasl2, Ogfrl1, Olfm1, Orai2, Oxct1,
Pabpc1, Paqr9, Parp14, Pcdh19, Pcdh20, Pcdh8, Pcdhga8, Pcp4, Pdcd4, Pde1b, Pdpk1, Pea15a, Pfkl, Pgbd5, Pgm2l1, Phyhip, Gpi1, Pitpnm2, Pkia, Plekha2, Plpp3, Plppr2, Plppr4, Plxna4, Pnma8a,
Pnma8b, Ppfia2, Ppia, Ppp1r16b, Ppp1r9a, Ppp3ca, Prkacb, Prkar1a, Prkce, Prnp, Prox1, Prrc2b, Prrc2c, Prxl2a, Psap, Psd, Psmb8, Psme1, Ptbp3, Pter, Ptk2b, Ptma, Ptprj, Ptprz1, Pygb,
R3hdm4, Rab5c, Rack1, Ralyl, Rap1gap2, Rapgefl1, Rasgrf2, Rasl10a, Rbfox1, Rfx3, Rhob, Rnf112, Rnf213, Rogdi, Rph3a, Rpl13, Rpl13a, Rpl14, Rpl15, Rpl17, Rpl18a, Rpl19, Rpl21, Rpl3, Rpl30,
Rpl4, Rpl6, Rpl7a, Rpl8, Rpl9, Rplp0, Rplp1, Rps10, Rps14, Rps15, Rps18, Rps2, Rps21, Rps24, Rps27a, Rps29, Rps3, Rps3a1, Rps4x, Rps7, Rps8, Rps9, Rpsa, Rragd, Rtf1,
Ryr2, Samhd1, Scarb2, Scg2, Sdc3, Sdcbp, Selenow, Sema5a, Serpina3n, Sgsm2, Shisa9, Sipa1l2, Sirpa, Ski, Slc17a7, Slc1a2, Slc1a3, Slc2a13, Slc30a3, Slc39a6, Slc44a5, Slc4a4, Slc7a11, Slc7a14, Slc8a2,
Slit1, Smad3, Smarca2, Snca, Sowaha, Sparc, Sparcl1, Spata13, Sprn, Sptan1, Sqstm1, Src, Stat1, Stat2, Stat3, Stk32c, Stox2, Stxbp6, Sybu, Syn2, Synpr, Syt13, Syt17, Tafa2, Tagln3,
Tanc1, Tap1, Tapbp, Tcf4, Tef, Tgfb2, Tgtp1, Tgtp2, Thra, Thrap3, Thsd7a, Tiam1, Timp2, Tmbim6, Tmcc2, Tmem132a, Tmem47, Tnik, Tpm3, Trafd1, Trp53i11, Tspan2, Tspan7, Ttyh1, Tuba1a,
Tubb5, Tubb2b, Ubb, Ubtf, Usp22, Vim, Vps26b, Vstm2a, Wasf1, Wbp2, Wipf3, Xpr1, Ypel5, Ywhab, Ywhae, Ywhag, Ywhah, Ywhaz, Zbtb18, Zbtb20, Zeb2, Zfp365, Zwint

Down-regulated or lower (495):
Pcsk1n, Cx3cl1, Ppp1cc, mt-Atp8, Nopchap1, Ccdc88c, Cnksr2, Arglu1, Vamp1, Adgrl2, Etv1, Cadps, Kcnj10, Chd5, Ap2a1, Scd2, Mapk10, Mbnl1, Pgk1, Entrep2, Wfs1, Gpt2, Impact, Zfhx2, Ahcyl1,
Sik3, Fbxl16, Anks1b, Pafah1b1, Synj2, Gpr161, Camta2, Pdia6, Csnk1a1, Ank2, Pnkd, Epb41l3, Sbk1, Neto2, Ksr1, Lsamp, Hpca, Reps2, Camkk2, Braf, Ppm1e, Igf2, Sptbn1, St8sia3, Srrm2,
Man1a, AC149090, Ndst4, Sez6l2, Clstn1, Map4k3, Hyou1, Nr1d2, Arap2, mt-Nd2, Chordc1, Lmtk2, Scn1a, Prkcb, Epha5, Fndc5, Pou6f1, Dlgap4, mt-Nd5, Myt1l, Etv5, Ttll7, Neurod6, Srgap3, Agpat3,
Qdpr, Hunk, Nfasc, App, Gatm, Map2k4, mt-Nd1, Camk1d, Slc38a2, Grin2b, Paqr8, Zyg11b, Gdi1, Sel1l, Dab2ip, Ndrg1, Kcnb1, Dnm1, Tubb3, Osbpl1a, Adcy9, Mal2, Gjc3, Ckmt1, Scd1,
Cdkl5, Kcnn2, Kcna2, Shank2, Calm2, Klf9, Snap25, Ntrk2, Hspa9, Slc24a3, Plp1, Dnajc3, Dnajb1, Epha6, Slc20a1, Glul, Gm29216, Pip5k1c, Nktr, Aco2, Ttr, Acsl6, Pde1a, Trf, Scn2b,
Plk2, Asap1, Arc, Cdk5r2, Tuba4a, Dlg2, Syt1, Disp2, Lrp1, Satb1, Pcnx2, Tppp, Gabbr1, Ap2b1, Adam23, Xbp1, Bltp3b, Map1a, Fth1, Dnaja1, Git1, Dgkz, Dynll2, Aak1, Osbpl6,
Purb, Sod2, Ptprs, Syn1, Ociad2, Grin2a, Nr4a2, Khdrbs3, Tmem151b, Calm3, Mobp, Reep1, Pex5l, Rtn3, Hspd1, Rap1gap, Actr3b, Tmem33, Pnisr, Syt4, Syngr1, Fam219a, Ctxnd1, Eno2, Hspa5,
Serpini1, Nos1ap, Wasl, Hapln4, Cacna1i, Phf24, Atp6v0a1, Vxn, Hspa4l, Parp1, Glrb, Kifap3, Rasd1, Sptbn4, Ubqln4, Cox5a, Specc1, Ndrg3, Enpp2, Prkcg, Kif1a, Hsp90b1, Atp2b2, Scn1b, Htra1,
Cab39, Fam234b, Clk1, Epdr1, Abcc5, Stip1, Ralgapa1, Pdia3, Nefm, Fibcd1, Sec14l1, Prkar1b, Pde4a, Wdfy3, Lpgat1, Calr, Sipa1l1, Gnas, Adgrb1, Hsp90aa1, Panx2, Tsc22d3, Ttc14, Parm1, Map7d2,
Myh10, Cadps2, Acap2, Dnaja4, Sf3b1, Pou3f1, Gabrb2, Cacna1a, Man2a2, Herpud1, Scn8a, Zdhhc2, Ppp3cb, Dclk1, Bcan, Kif21a, Nptn, Stx1b, Pdha1, Sv2b, Asap2, Trim37, Clstn3, Cntn2, Camk4,
R3hdm1, Napb, Ptpn11, Tspan13, Mbp, Sema7a, Got2, Plekhb1, Cabp7, Ncor2, Mlec, Ppp2r5c, Atp6ap2, Cnih2, Camsap2, Synj1, Nckap1, Nat8l, Kcnq2, Zmat3, Tspan5, Prickle2, Slc12a5, P4ha1, Unc13a,
Vdac1, Exoc6b, Kl, Hspa1b, Chn1, Rtn4, Hcn1, Sptbn2, Nap1l5, Kcnh7, Ttbk1, AI593442, Cplx1, Atp1b2, Bhlhe40, Cyrib, Bcat1, Pdia4, Klc2, Hsph1, Galnt9, Tyro3, Mlf2, Uhmk1, Arhgap12,
Adap1, Eif4g2, mt-Atp6, Cck, Arhgef17, Nsg1, Sort1, Tubb4a, Nwd1, Rasgrf1, Prepl, Egr1, Erdr1x, Fam107a, Nrip3, Pja2, Fasn, Efr3a, Arhgap35, Rcan2, Frrs1l, Mapk8ip3, Psd3, Dock4, Nell2,
Ca2, Bcas1, Cntnap2, Tcf25, Tub, Syt2, Dync1h1, AC152063, Flna, Susd6, Slc12a2, Ghitm, Akap6, Prkca, Homer1, Pak1, Ccn3, Ryr3, Gnao1, Trim2, Gm28438, Adgrl1, Shisa7, Snrpn, Usp31,
Manf, Srsf11, Tmem178b, Bcr, Elovl6, Sst, Ptprn2, Mical2, Slc38a1, Foxp1, Ccng1, Chgb, Rab3c, Ckb, Rock2, Actr2, St8sia1, Igfbp4, Kif5b, Dock9, Nfe2l1, Kif1b, Gabra1, Emc10, Scg5,
Ptpru, Snhg11, Nrxn3, Hspa4, Pde2a, Hivep2, Gm28439, Megf9, Herc2, Ptgds, Cyfip2, Ctnnd2, Bsn, Fkbp1a, Cacnb4, Sez6, Mdh1, mt-Nd4l, mt-Nd4, Shisa6, Pip4k2c, Lingo3, Brinp1, Fbxw7, Slc25a3,
Plxna1, Dnajb5, Hspa8, Arhgap23, Thrb, Homer2, Scn3b, Chrm3, Mpped1, Inf2, Stmn2, Rnf13, Sv2a, Cttnbp2, Aph1b, Pclo, Abca2, Vgf, Ago2, Ankrd40, Itpr1, Cyria, Slc24a2, Inpp5f, Dync1li2,
Cadm2, Trim9, Lynx1, Rap1gds1, Dennd5a, Luzp1, Rab6b, Cds1, Ptprd, Strip2, Tmod2, Serinc1, Scn4b, Gramd1b, Atp5f1b, Kcnab2, Mat2a, Kif5a, Spred1, Iqsec1, Hcn2, Etl4, Ncan, Mag, Brd9,
Ywhaq, Atp2b1, Rnf150, Cltc, Scamp5, Atp2a2, Tshz2, Kcnq3, Pld3, Cdc42bpa, Vsnl1, Ldhb, Rab6a, Stxbp5l, Thsd4, Pfn2, Abat, Nefh, Ppp3r1, Rbfox2, Pcsk2, Nrgn, Stac2, Kcnab1, Shank3,
Atp1a3, Stum, Sorl1, Myo5a, Slc4a8, Zbtb16, Aatk, Iqsec3, Map4, Thy1, Setd7, Slc25a23, Ina, Rasgrp1, D5Ertd579e, Epb41l1, Peg3, Ank3, Hsp90ab1, Shank1

Study: GSE58797
